Organism: Homo sapiens
Source: Enrichr library RNAseq Automatic GEO Signatures Human
Set type: genes differentially expressed between conditions of a GEO RNA-seq study

Up-regulated or higher (250):
ABCG1, ABHD10, ABHD3, ACADM, ACAT2, ACSL1, ADAM9, AL513412.1, ALAS1, ALDH1A2, ANKRD46, ANLN, ANXA5, ANXA6, APOBEC3B, APOBEC3C, APOBEC3G, ARF4, ARFGAP3, ARFIP1, ARHGAP18, ARHGAP25, ARRDC3, ATP6V0D1, BATF3,
BCAP31, BEX4, BMPR2, BNIP1, BST2, C12orf57, C17orf58, CAPG, CASK, CCNJL, CCSER2, CD244, CD53, CD63, CDCA4, CDS2, CERS5, CFAP20, CHI3L2, CHMP2A, CIAO2B, CITED2, CKB, CRIP1, CTNNA1,
CTNNB1, CTSW, DBNDD1, DEPDC1, DHRS7, DLG3, DNAJB2, DOK4, DUSP1, DUSP12, EGFL7, EIF5A2, ELL2, EMP3, EPS8L2, EPSTI1, FADS1, FAM117A, FAM167A, FBLN2, FDFT1, FHL1, FLOT1, FMR1, FYTTD1,
GATD3, GCH1, GCHFR, GLIPR2, GNAZ, GOLGA5, GOLGA8N, GPR146, GPR162, GRINA, GRN, GTF2B, GYG2, GZMA, HMGCS1, HPCAL1, HSBP1, HSD17B4, HSPB1, HVCN1, ID2, IDH1, IDI1, IFI30, IFIT3,
IFITM2, IL17RD, IL2RB, IL4R, IMPA1, ING2, ITGB1, JAZF1, KIF3B, KIF5B, KLK1, LAPTM5, LGALS1, LITAF, LMBRD1, LRP10, LZTS1, MAP1LC3B, MCFD2, MED10, MMD, MOB4, MSMO1, MTFR1, MVK,
MXRA7, MYB, NECTIN1, NECTIN2, NEIL2, NEK7, NIBAN2, NIPSNAP1, NKG7, NPC2, NSF, NUDCD1, OAZ2, OSTM1, PALLD, PCTP, PDCD10, PDHX, PECR, PHC1P1, PIK3AP1, PINK1, PLIN3, PLS1, PMAIP1,
PPP1R15A, PPP1R2, PPP6C, PRDX5, PRMT2, PRPF18, PRUNE2, PTTG1IP, RAB1A, RAB23, RAB3IP, RAB43P1, RAET1E, RALB, RAMAC, RASSF2, RBM38, REEP2, REEP3, REEP5, RGS12, RHBDD2, RHEX, RHOC, RHOH,
RNF11, RNF139, RP11-73M18.2, RP2, RRM2B, RSAD2, RYK, S100A10, S100A11, SAMSN1, SC5D, SCOC, SDCBP, SDF2, SEC23A, SELENON, SERINC1, SH3BGRL3, SKIL, SLC25A43, SLC31A2, SLC44A2, SLC50A1, SMAD7, SMARCA1,
SMOX, SMPD1, SPARC, SPPL2A, SPR, SPRYD7, SPSB1, SQLE, SQOR, SREBF2, STAM, STARD4, STIM1, STRN, SURF4, TBK1, TDRD7, TIMP1, TJP3, TMBIM1, TMEM245, TMEM59, TMEM64, TMEM68, TMEM9,
TMEM9B, TNFRSF1B, TNFSF10, TNNT1, TP53BP2, TRA2A, TRAK1, TSPAN13, TSPAN15, TWF1, TXNIP, UBC, UBE2F, UGDH, ULBP2, UPF3B, VAMP3, VDR, VSIR, WDR45B, WSB2, ZFAND2A, ZFAND6, ZNF385A, ZYX

Down-regulated or lower (250):
CHD7, VARS2, ZNF589, UBE3C, POLA1, UTP20, UBQLN2, GTF2I, VCPIP1, RANBP2, TCERG1, POLR1A, SCAF4, IPO7, NOP14, TMCO6, YLPM1, TAF5L, WDR20, ATXN7L3B, AATF, ZNF444, SULT1A3, NPAT, HSPA1B,
CARHSP1, PEX6, SEMA4D, ACACA, PAN3, TFDP2, COPS7A, KCTD3, SLIT1, NUP153, TNRC6A, LEF1, NPEPPS, RAG1, EIF3A, EPHX2, MIDN, HES4, GCDH, ZC3H10, RNF19A, PPRC1, SATB1, LUC7L2, PDCD11,
UBAP2, MTHFSD, PHF6, MBNL3, NSUN5P2, PIAS2, RCCD1, NICN1, ZNF526, ZKSCAN1, ZFP36L2, LSM11, IGF2BP3, FAM168A, IKBKB, CACUL1, GATD1, TYSND1, EMC1, ZNF33B, TELO2, ITGA4, JADE2, UBAP2L, TCF7,
ZBTB11, MRTFB, DPY19L2P2, ATIC, SLC7A5P1, TAF1D, PRPF8, DERL3, AC068533.7, NOP56, FAM120A, ZNF646, GALNT9, ZIC2, PDPR, ARL6IP4, GTPBP3, POLR1C, FBXO31, GCN1, SFPQ, AQR, SNRNP70, LTB4R2, STK35,
MSANTD2, TRIM13, NAT10, MYBBP1A, TNFRSF13C, CHD1, FLVCR1, B4GALT5, ATP13A3, SPN, TMEM131L, ANKHD1, SYNJ2BP, ELAC2, ABHD17A, CCDC90B, DYNC2H1, AC008522.1, IFT122, C1orf74, MAPKAPK5, WDR5B, TBCD, ILF3, RDH13,
SRRM1, VARS1, PFAS, LRRC14, EIF2S3, SMAD6, ZBTB7A, PPCS, SLC25A10, CAD, MOGS, MAML1, ZNF445, TRIM56, MED9, ABHD16B, MED13L, SRRT, ZXDB, CHAMP1, HES1, CPOX, MARS2, ZNF767P, TAFAZZIN,
MYO7B, LINC02693, SKA2, PRRC2C, GIGYF2, MGAT4B, PGP, C1orf35, SRSF2, PAX9, REX1BD, WDFY2, FKBP5, ARPC3, TULP3, PMFBP1, PRKDC, TOB2, ZNFX1, RSRP1, ZNF281, NUP214, ZNF397, KBTBD8, SCFD1,
SLC20A1, SKI, SPSB4, NOL6, TBL3, AFG2B, RP11-106M3.2, ZNF687, CDCA7, MRPS25, POP1, SMARCA4, SOCS4, ZNF594, RTL10, TLN1, MMACHC, ZNF587, PEX5L, CSTF2T, C5orf24, INTS14, ANKRD40, KBTBD6, SFXN2,
ANKRD17, KLHL21, ALDH16A1, TRMT1, MAFK, ZNF580, RNPC3, RP11-111M22.2, FBXL18, B4GALT6, AL589743.1, PDP2, CLTC, G3BP1, COLGALT1, ULK4P2, URB1, DIAPH1, EIF4E2, TRIM28, ZFC3H1, MRI1, CCNT1, GPS1, BAHD1,
SMARCC1, RP11-5A19.5, PRDM16, RABL6, SRPK2, SLC5A3, IGF1R, MED12, CDK6, FKRP, GPR63, RPRD2, NSMCE4A, NOM1, CMTM3, SEC16A, HEATR1, POLR1B, CPT1A, RRP12, GATC, COX7C, RBM12B, ALG10B, PEX11B

Set: Ets1 Confers Context-Dependent Notch GSE138659 2
Study: GSE138659
